Gene set: GPR151 knockdown 96h PC3
Species: Homo sapiens
Database: Enrichr library L1000 Kinase and GPCR Perturbations
Set type: genes differentially expressed after knockdown, knockout, mutation or overexpression of the named gene
Resource: https://clue.io/

Up-regulated or higher (300):
AANAT, AARS1, ABCA5, ACOX2, ACVR2A, ADARB2, ADGRG3, ADRA1D, AFF3, AGBL3, AGFG1, AICDA, ALOX12P2, ALPK1, ALX3, AMBP, ANKS1B, APBB1, APMAP, ARHGEF12, ARHGEF15, ARSJ, ASMTL-AS1, ATG3, ATG4B,
ATP6V1C1, ATXN3, AVIL, AVPR1A, AVPR2, B3GALT1, BCKDK, BET1, BFSP2, BLCAP, BMP10, BTBD8, BTNL2, C2orf42, CACNA1G, CAMK1G, CAMKK2, CANT1, CATSPERG, CBLB, CBX8, CD93, CDIP1, CDK5RAP3, CDR1,
CEACAM3, CEMP1, CFAP46, CHTOP, CINP, CLDN9, CLEC2B, COL8A1, COQ8B, CORO1A, CORT, CRYBA1, CRYGB, CSGALNACT2, CTC1, CTDSPL, CTNNA1, CUL9, CXCL2, CYLC2, CYP2C9, CYREN, CYRIB, CYSLTR1, DCLRE1B,
DDB1, DDO, DDR1-DT, DDR2, DDX23, DDX27, DDX56, DENND2D, DENND4B, DNAAF5, DNTTIP2, DOP1B, DRD1, EDA, EEA1, ELOA2, ELSPBP1, ENTPD2, EPB41L4A-DT, EPHA7, ERLIN2, ESRRB, ETV2, EVC, FAM162A,
FAM90A1, FMNL1, FOXC2, FRMPD4, FTL, GABRA6, GIN1, GLG1, GNRH2, GP9, GPR176, GPR63, GRIK3, GRIN2B, GRM1, GRM3, GSDMB, GUCY1A2, GULP1, H1-1, H2AC8, H2BC7, H3C8, H4C6, H4C7,
HCG9, HCRTR1, HDAC7, HDLBP, HLCS, HOXC13, HOXD11, HOXD12, HS1BP3, HTR4, HTR7P1, HTRA1, IFT122, IL4, ILF3, INHBE, IQSEC2, IST1, ITSN2, KATNBL1, KDM8, KIAA0753, KIF13A, KIR2DS3, KRT12,
KRT36, LAMTOR5, LIAS, LOC157562, LPAL2, LRIG2, LRP2BP, LRRC37BP1, LZTS1, MAD1L1, MAGEC3, MAMLD1, MAP2K5, MAP2K7, MAP3K14, MAPK7, MAPKAPK5, MASP1, MATR3, MBTD1, MEOX2, MGA, MGAT1, MIER2, MKRN7P,
MLH3, MON1B, MRE11, MTCL2, MTNR1A, MTSS2, MUC3A, MYO19, MYO1F, MYO7B, MYOD1, NAV3, NCOR1, NCSTN, NEBL, NEK11, NEUROD2, NIPBL, NOC3L, NOL3, NOL7, NOTCH1, NUDCD3, NUDT15, NUDT7,
OBSCN, ODR4, OMP, OPRD1, OR11A1, OR2F2, OR7C1, OTOF, P2RY4, PACC1, PCDHGA11, PCID2, PDE1C, PDE4DIP, PEX16, PFKFB2, PHF8, PIK3C3, PISD, PLEKHA8P1, PMM1, POFUT2, PPIL6, PPP1R2C, PPP1R37,
PPP2R3A, PPY2P, PRAMEF10, PRKN, PRMT8, PTGIR, PTPN21, PURG, QPCTL, RAMP1, RAPGEF4, REEP2, RFX2, RGR, RIPK4, S100PBP, SAMD14, SAMD4B, SCIN, SCN2B, SCN8A, SCRN1, SH3BP5, SHFL, SIX2,
SLC12A5, SLC1A7, SLC2A4, SMARCA1, SMARCC2, SNX1, SOCS2, SOCS3, SPAM1, SPATA31C2, ST3GAL5, STAM2, SV2A, SYDE1, SYNRG, TAF1B, TARS1, TCAF1, TDRKH, TIMP2, TMEM11, TMEM8B, TMSB10, TRABD, TRAPPC6A,
TRPC1, TRPM1, TUBB7P, TUBG2, TUT7, TVP23B, TXNIP, UBXN4, ULK2, USP32, USP49, UTP25, VIL1, VPS13B, VPS37C, WDR3, WLS, WSCD2, ZBTB7A, ZFP36, ZMAT5, ZNF155, ZNF586, ZNF613, ZNF771

Down-regulated or lower (300):
AACS, ACAA1, ACSBG1, ADCY9, AHCYL2, AKAP6, ALDH1B1, ALG12, ANO1, ANXA3, AOC2, APEX1, APIP, APPL1, ARF6, ARRB1, ASCL1, ATF7, B4GALNT1, B4GALT1, BAD, BAG5, BAIAP3, BCL2L13, BECN1,
BORCS8, BPI, BRCA1, C16orf95, C1orf21, C1QL1, CAB39, CAPN11, CAPN6, CBL, CCDC86, CCN6, CD33, CD6, CD72, CD80, CD8B, CDC45, CDH18, CDH20, CDT1, CEACAM4, CEBPE, CELF3, CFAP70,
CHFR, CLTB, CNTLN, COL18A1, CTNNA2, DCAKD, DECR2, DEPTOR, DGCR2, DHX29, DICER1, DMAC2L, DMTN, DNAI4, DTX4, DUSP3, DZIP3, EFCAB14, EIF4B, EMC1, EPHA5, ERGIC3, ETFB, EXOSC2, F7,
FABP2, FAM224A, FANCI, FASTK, FBXO41, FOXD2, FOXRED2, FPR3, FXN, GABARAPL3, GABRA3, GDAP1, GDAP2, GIT1, GJB3, GMCL1, GPR75, GSTT2, GTF2F2, HADH, HAUS5, HEXA, HRH3, HS3ST1, HSD17B3,
HYAL3, IGHG1, IGKV1D-8, IGSF3, ILK, ITGB5, JAK3, JAM3, JPT2, KANK2, KBTBD4, KCNA4, KCNH2, KCNQ3, KDELR3, KIF15, KIF5A, KLHL28, KLK13, KRT10, KRT19P2, KRT24, KRT37, KRT84, KRTAP1-3,
KRTAP4-7, LAMTOR2, LIG4, LINC01711, LMO4, LMTK1, LOC100128640, LOC100131510, LOC282997, LOC79015, LPCAT3, LRCH1, LRP5L, LSG1, LYRM1, MAFK, MAP3K6, MAP3K9, MAU2, MAZ, MC2R, MCM2, MCOLN3, MCTP2, MEGF9,
MEN1, MORC3, MOSPD3, MPL, MS4A3, MTDH, MTIF2, MTMR10, MXD3, MYL7, MYLK, N4BP3, NDRG4, NDUFS8, NEUROD6, NFKB2, NPDC1, NPEPL1, NPY2R, NUBP2, NUMA1, ODAM, OMG, OR1G1, OR52A1,
ORMDL2, PAN2, PAQR6, PARP1, PARP2, PEX12, PGBD5, PHKA1, PIN1, PLAAT4, PLCB2, PNMA2, POM121, PPM1G, PPP2R2D, PPP2R5A, PPP2R5D, PRC1, PRRG2, PTPN11, PTPRA, PTPRS, PTTG1, PUF60, PVR,
RAB2A, RABIF, RABL3, RAD17, RFC5, RHBDL1, RIMBP2, RNF126P1, RNF208, RNF7, ROPN1B, RPS2, RPS20, RPS24, RRP1B, RSU1, SAP18, SCAMP2, SCAND2P, SCAPER, SCN9A, SDF2, SDF2L1, SEC31B, SERINC3,
SERP1, SGCA, SLC15A1, SLC18A1, SLC18A2, SLC19A1, SLC35A2, SLC39A9, SLC4A5, SLC5A4, SLC5A5, SLC67A2, SLC7A6, SLIT1, SMAD6, SMARCA2, SMC1A, SNHG20, SNRNP27, SNRPE, SNTG2, SOS2, SOWAHC, SPATA2, SPEG,
SPINT3, SPP1, SPRING1, SRP9, SRSF2, STUB1, STX2, SUGP2, SYT2, TAF6L, TAFAZZIN, TAS2R16, TBC1D19, TBR1, TBX4, TCEAL1, TCL6, TCP11, TCTA, TEDC2, TGIF2, TIMELESS, TM2D1, TM9SF1, TMEM208,
TMEM242, TMPRSS11D, TNXB, TOR1AIP1, TRAF4, TRAPPC14, TSC22D2, TSPAN15, UBE3A, ULBP1, UNC93B1, UNKL, UROS, WNT4, WNT8B, XPO6, YY1, ZAP70, ZC4H2, ZDHHC6, ZNF157, ZNF493, ZNF506, ZNF510, ZNF695
